Gene set: TPPB
Species: Homo sapiens
Database: Enrichr library Proteomics Drug Atlas 2023
Set type: proteins whose abundance changes after treatment with a compound
Resource: https://www.nature.com/articles/s41587-022-01539-0

Up-regulated or higher (146):
SEMA7A, STC2, APOBEC3B, GPRC5A, PITPNC1, TNFRSF6B, ERRFI1, PLAU, JUNB, AHNAK2, TNFRSF10B, SH3RF2, SERPINB8, AGPAT4, SESN2, GPAT3, KCNN4, HMOX1, ITGA2, ADGRE2, STEAP1, MFGE8, PPARD, KIAA1210, LAMA3,
B3GNT3, FBLIM1, SPRY4, NAGS, SERPINB1, SBNO2, DDIT4, DUSP5, HLA-A, PLAUR, CD63, HIVEP2, GTPBP2, UPP1, MAFF, PARP8, LACC1, ABHD3, JUND, DGKD, MBOAT2, ITPRIP, NT5E, LAMB3, MT2A,
LENG9, MICAL2, CTSL, TAPBP, MAP1LC3B2, ERAP1, ZFP36L1, FGD6, ARHGEF2, MGLL, ITPKC, SLFN5, FOSL1, NAV2, OSBPL2, CYP4F11, CYP51A1, ARG2, ATP9A, DUSP4, ST3GAL1, PLEK2, SEMA4B, SDC4, SMTN,
PRKCH, TRIM9, CDK17, INAVA, APOBEC3D, S100A16, RFTN1, CD55, ICAM1, NABP1, NRP1, WDR45, NDRG1, S100A3, NAV3, SACK1B, CORO2B, PDE2A, PAH, ISG20, PTK6, GEM, LRRFIP1, SERPINB9, SDR16C5,
S100A14, PLEKHG5, TIMP1, S100A11, OPTN, RAC2, KDM6B, PKHD1L1, SMC1B, MAFK, NIBAN1, NFKB2, MVP, HLA-B, FAM110C, RELB, SUCO, DKK1, HELZ2, MCL1, OASL, IFIH1, TNFAIP2, ABHD2, ZC3H12C,
CD59, LCP1, CDH1, PIP, CASP4, CD274, DSE, ELOVL6, PLEKHN1, BCAR3, LAMC2, TACSTD2, CDKN1A, ABTB2, APOB, FERMT1, ANTXR2, MYH15, JUN, FOSB, NFIL3

Down-regulated or lower (146):
- SLC12A2 (solute carrier family 12 member 2)
- SORT1 (sortilin 1)
- WNT16 (Wnt family member 16)
- NALCN (sodium leak channel, non-selective)
- MPP1 (MAGUK p55 scaffold protein 1)
- AJUBA (ajuba LIM protein)
- VSIR (V-set immunoregulatory receptor)
- B4GAT1 (beta-1,4-glucuronyltransferase 1)
- CCNB1 (cyclin B1)
- CCNF (cyclin F)
- CEP72 (centrosomal protein 72)
- ADD3 (adducin 3)
- RTN4R (reticulon 4 receptor)
- PSRC1 (proline and serine rich coiled-coil 1)
- TNS3 (tensin 3)
- MPHOSPH9 (M-phase phosphoprotein 9)
- LYN (LYN proto-oncogene, Src family tyrosine kinase)
- TP73 (tumor protein p73)
- PARPBP (PARP1 binding protein)
- DENND5B (DENN domain containing 5B)
- PRKCA (protein kinase C alpha)
- CYB561 (cytochrome b561)
- SEMA4D (semaphorin 4D)
- HOXA7 (homeobox A7)
- CTSV (cathepsin V)
- SLC16A7 (solute carrier family 16 member 7)
- ABCA7 (ATP binding cassette subfamily A member 7)
- TRIM68 (tripartite motif containing 68)
- FAM3C (FAM3 metabolism regulating signaling molecule C)
- GMNN (geminin DNA replication inhibitor)
- ALDH3B1 (aldehyde dehydrogenase 3 family member B1)
- ART5 (ADP-ribosyltransferase 5)
- CYP24A1 (cytochrome P450 family 24 subfamily A member 1)
- CDC25C (cell division cycle 25C)
- PTTG1 (PTTG1 regulator of sister chromatid separation, securin)
- NMU (neuromedin U)
- ASIC1 (acid sensing ion channel subunit 1)
- CACNA2D2 (calcium voltage-gated channel auxiliary subunit alpha2delta 2)
- RTN4RL2 (reticulon 4 receptor like 2)
- VWA1 (von Willebrand factor A domain containing 1)
- ANTXR1 (ANTXR cell adhesion molecule 1)
- RAD54B (RAD54 homolog B)
- KIF20A (kinesin family member 20A)
- LTBP1 (latent transforming growth factor beta binding protein 1)
- TEN1 (TEN1 subunit of CST complex)
- CASP2 (caspase 2)
- KIF18A (kinesin family member 18A)
- SNAI1 (snail family transcriptional repressor 1)
- CDC25B (cell division cycle 25B)
- ADGRG1 (adhesion G protein-coupled receptor G1)
- DHRS2 (dehydrogenase/reductase 2)
- DESI2 (desumoylating isopeptidase 2)
- FUNDC2 (FUN14 domain containing 2)
- SLC2A1 (solute carrier family 2 member 1)
- LTBP4 (latent transforming growth factor beta binding protein 4)
- RHPN2 (rhophilin Rho GTPase binding protein 2)
- PLEKHH2 (pleckstrin homology, MyTH4 and FERM domain containing H2)
- CEP55 (centrosomal protein 55)
- LIMCH1 (LIM and calponin homology domains 1)
- E2F8 (E2F transcription factor 8)
- ELFN1 (extracellular leucine rich repeat and fibronectin type III domain containing 1)
- SCARA3 (scavenger receptor class A member 3)
- LZTS1 (leucine zipper tumor suppressor 1)
- IL17RB (interleukin 17 receptor B)
- EPHA4 (EPH receptor A4)
- CDON (cell adhesion associated, oncogene regulated)
- CDKN3 (cyclin dependent kinase inhibitor 3)
- G2E3 (G2/M-phase specific E3 ubiquitin protein ligase)
- DAG1 (dystroglycan 1)
- RAD51AP1 (RAD51 associated protein 1)
- CENPM (centromere protein M)
- FRMD6 (FERM domain containing 6)
- BCAM (basal cell adhesion molecule (Lutheran blood group))
- PCLAF (PCNA clamp associated factor)
- HMCES (5-hydroxymethylcytosine binding, ES cell specific)
- SEMA6B (semaphorin 6B)
- TESC (tescalcin)
- SIVA1 (SIVA1 apoptosis inducing factor)
- GPC4 (glypican 4)
- SLC1A3 (solute carrier family 1 member 3)
- SLC71A2 (solute carrier family 71 member 2)
- SLC35A5 (solute carrier family 35 member A5)
- TGFBR3 (transforming growth factor beta receptor 3)
- POLR1D (RNA polymerase I and III subunit D)
- BRIP1 (BRCA1 interacting DNA helicase 1)
- MELK (maternal embryonic leucine zipper kinase)
- SKP2 (S-phase kinase associated protein 2)
- PRKCG (protein kinase C gamma)
- PDE7A (phosphodiesterase 7A)
- TYMS (thymidylate synthetase)
- AXIN2 (axin 2)
- ABCC2 (ATP binding cassette subfamily C member 2)
- MRFAP1 (Morf4 family associated protein 1)
- FAM111B (FAM111 trypsin like peptidase B)
- GCAT (glycine C-acetyltransferase)
- CNTLN (centlein)
- PLD2 (phospholipase D2)
- N4BP1 (NEDD4 binding protein 1)
- CROCC2 (ciliary rootlet coiled-coil, rootletin family member 2)
- BMP4 (bone morphogenetic protein 4)
- PRKCD (protein kinase C delta)
- TRIM62 (tripartite motif containing 62)
- KITLG (KIT ligand)
- TCF19 (transcription factor 19)
- NPW (neuropeptide W)
- CXADR (CXADR cell adhesion molecule)
- ZWINT (ZW10 interacting kinetochore protein)
- RRM2 (ribonucleotide reductase regulatory subunit M2)
- HELLS (helicase, lymphoid specific)
- PIMREG (PICALM interacting mitotic regulator)
- SNTB1 (syntrophin beta 1)
- SLC43A3 (solute carrier family 43 member 3)
- GATA2 (GATA binding protein 2)
- CCDC138 (coiled-coil domain containing 138)
- SET (SET nuclear proto-oncogene)
- PEG10 (paternally expressed 10)
- CDC25A (cell division cycle 25A)
- LRP4 (LDL receptor related protein 4)
- CCNB2 (cyclin B2)
- RAB26 (RAB26, member RAS oncogene family)
- CKM (creatine kinase, M-type)
- PKMYT1 (protein kinase, membrane associated tyrosine/threonine 1)
- HOXB8 (homeobox B8)
- FZD1 (frizzled class receptor 1)
- CYP1A1 (cytochrome P450 family 1 subfamily A member 1)
- MLF1 (myeloid leukemia factor 1)
- UBE2T (ubiquitin conjugating enzyme E2 T)
- MEX3C (mex-3 RNA binding family member C)
- PRKCB (protein kinase C beta)
- LDB1 (LIM domain binding 1)
- ARSK (arylsulfatase family member K)
- EXO1 (exonuclease 1)
- HKDC1 (hexokinase domain containing 1)
- PCTP (phosphatidylcholine transfer protein)
- RNF4 (ring finger protein 4)
- ADGRL1 (adhesion G protein-coupled receptor L1)
- SEPTIN4 (septin 4)
- TK1 (thymidine kinase 1)
- ALPK3 (alpha kinase 3)
- FBXO5 (F-box protein 5)
- SOX9 (SRY-box transcription factor 9)
- ZNF714 (zinc finger protein 714)
- RHOBTB3 (Rho related BTB domain containing 3)
- SLC26A11 (solute carrier family 26 member 11)
- VANGL1 (VANGL planar cell polarity protein 1)
- ASF1B (anti-silencing function 1B histone chaperone)
